BRD-K99252563_QL-XII-47_BT20_3_h_3.33_um
Homo sapiens, Harmonizome dataset LINCS L1000 CMAP Signatures of Differentially Expressed Genes for Small Molecules

Set type: small molecule perturbation
Association: gene-small molecule associations by differential expression of gene following small molecule perturbation
Measurement: gene expression by L1000 assay

Increased expression (60):
MYC FOXO3 LIMA1 CCN1 AMIGO2 GADD45B MAL IER3 CCNL1 NR4A3 DUSP5 EGR2 FOSB CYTH1 DST H2BC12L EDN1 GDF15 LSR KLF6 ZNF91 MT1E TUFT1 WEE1 HES1
FOSL1 GADD45A DEPP1 PMAIP1 TACSTD2 HBEGF TIPARP MCL1 DUSP1 H3C10 H2BC12 TERF2IP ENC1 ATF3 ID3 PPP1R15A H1-2 GATA3 CCN2 KLF10 TSC22D2 IER2 TBC1D9 NEDD9 IGFBP5
EGR3 SPOCK1 JUN RHOB 1060P11.3 SEMA3C ARHGAP29 ABHD4 EGR1 MAFF

Decreased expression (29):
- CHPT1 (choline phosphotransferase 1)
- SCGB2A1 (secretoglobin family 2A member 1)
- SLC39A8 (solute carrier family 39 member 8)
- CSF2RB (colony stimulating factor 2 receptor subunit beta)
- MAT2A (methionine adenosyltransferase 2A)
- COX11 (cytochrome c oxidase copper chaperone COX11)
- RIDA (reactive intermediate imine deaminase A)
- ALDH2 (aldehyde dehydrogenase 2 family member)
- MALL (mal, T cell differentiation protein like)
- MAP7 (microtubule associated protein 7)
- CDK2AP1 (cyclin dependent kinase 2 associated protein 1)
- FADS1 (fatty acid desaturase 1)
- SLC39A14 (solute carrier family 39 member 14)
- SLC27A2 (solute carrier family 27 member 2)
- DNMT3B (DNA methyltransferase 3 beta)
- CTSS (cathepsin S)
- LCN2 (lipocalin 2)
- IGKV1-5 (immunoglobulin kappa variable 1-5)
- CXCL6 (C-X-C motif chemokine ligand 6)
- PERP (p53 apoptosis effector related to PMP22)
- TNFAIP2 (TNF alpha induced protein 2)
- PARP1 (poly(ADP-ribose) polymerase 1)
- PODXL (podocalyxin like)
- VCAM1 (vascular cell adhesion molecule 1)
- RNASE1 (ribonuclease A family member 1, pancreatic)
- FCER1A (Fc epsilon receptor Ia)
- SRGN (serglycin)
- FGFR3 (fibroblast growth factor receptor 3)
- COL3A1 (collagen type III alpha 1 chain)
